BD-34-PN26_1uM
Homo sapiens, Harmonizome dataset NIBR DRUG-seq U2OS MoA Box Gene Expression Profiles

Dose=1uM (Novartis)

Set type: drug perturbation
Association: gene-drug perturbation associations by differential expression of gene following drug perturbation
Measurement: gene expression by RNA-seq

Increased expression (4):
RPL35A, ROMO1, NDUFA9, RPS14

Decreased expression (2):
- MCM3 (minichromosome maintenance complex component 3)
- EIF3F (eukaryotic translation initiation factor 3 subunit F)
